# CPC018 A549 6H-jwh 015-10.0

Organism: Homo sapiens
Source: Enrichr library LINCS L1000 Chem Pert
Set type: genes differentially expressed after treatment with a drug or compound
Resource: https://clue.io/

Up-regulated or higher (94):
ADGRG1 AHCYL2 ATG12 ATP2C1 BTF3P11 CCDC30 CCND2 CD24 CD7 CDC42 CDC42BPA CEP290 CLIC4 CYP51A1 DPF2 DTNA DYNC1LI2 EI24 ERC2 HAVCR1 HSPA13 HTR3A IGHM IMPG1 ITCH
KCNA10 KCNA2 KCND3 KCNK7 KDM4A KLHDC8A LAMP2 LHCGR LMO4 MTERF3 NOS2 NPEPL1 NPM1 NPR1 NPRL3 NRCAM OGT OR7A5 ORC1 PCK2 PGGT1B PGM5 PGRMC1 PKLR PLSCR2
PLXNA1 PODXL POLR3F POU3F2 PPFIBP2 PPP1R14B PPP2R5D PROM1 PRX PSG1 RAD50 REEP4 RFPL2 RFX1 RNASEH2A RPA1 RPL18 RREB1 SEC61A2 SERPINB3 SIKE1 SLC22A1 SLC29A1 SLC30A10 SLC38A6
SLC3A2 SNTB2 SOS2 SPINK2 SPN SPPL2B SQLE SRC SSTR3 SULT1E1 TAF1A TAOK2 TCF12 TGFB3 TJAP1 TM9SF1 TMEM106C XK ZNF407

Down-regulated or lower (21):
RAB27A, ACO2, BEX4, APOC4, ATP6V1E1, DSP, REX1BD, RFX5, ASGR2, TAF7L, CASKIN2, SLC25A16, ATG3, PIP4K2C, ELK4, DPY19L2P2, HADHA, DOCK9, ARHGAP25, CACNB1, NMT1
